E2F1 (DataSet_03_413)
Homo sapiens, KnockTF

Method: differential expression after knockdown or knockout of a transcription factor or cofactor; direction is not given

Most changed genes, in the source's order (500):
SLC5A7, EFNA2, CA4, CD79A, PAPPA2, CDK5R2, LGALS9, VWC2L, SLIT2, ADH1B, RSPH10B2, TSPAN7, KIAA1614, TCF7L1, INHA, RGN, GIPC3, IFI27, LRRN2, GUSBP4, ALDH8A1, NMBR, ACTG2, OAS2, POU3F2,
SLC38A11, PPP1R2B, BNC2, OR51B4, WT1, PPP1R14D, IL1B, IGFN1, RFTN2, VWA5B2, CETN4P, ADAMTS2, CLCN1, GNE, KCNJ5-AS1, USP50, CHRNB4, XAF1, APOH, NXF3, CIROZ, LRRC43, HAO1, E2F1, KIT,
HSD17B13, GRM4, ESR1, VSTM2A, LPL, APOA5, KRT6B, EXD1, DSG1, LGALS17A, SACK1A, SYT11, SHH, ITGB6, GAB3, NPR1, KLHDC8A, ITGA4, FRZB, HHLA2, DGKG, ZFP42, LIX1, SLC35D3, AKR1B10,
CA3, GFI1B, ADAMTS14, CPXM2, CCKBR, KRTAP5-9, CLEC4A, MEIS2, LTK, PRR25, EPHX3, GIPR, SEMG1, HAR1B, IL38, MEGF10, CCN3, GRAP, LAPTM5, NT5C1A, GPR85, TNFSF12, GRIN3B, NFAM1, ALOX12B,
MRC2, DBNDD2, CCNP, MX2, ABCB11, RUNX3, OLFML3, CAPN8, MFSD2B, BCL11A, NAT8B, MYO7B, ACMSD, CPO, GPR62, CHST13, AFAP1-AS1, TRPC3, SPINK5, CYP21A2, B3GAT2, MYL7, TMEM130, MGAM, GFRA2,
TEK, CNTFR, FAM157B, CELF2, ST8SIA6, RBP4, MUC2, FLRT1, STAB2, SRRM4, SNORD9, NYNRIN, ADAM21P1, GPR65, TIPE3, ANPEP, ZSCAN10, ZP2, GAS2L2, LINC02875, FADS6, ANKRD30B, SEMG2, AWAT2, MAGEA11,
CSAG2, RGMA, ITGB8, PIWIL2, CEND1, ATP6V1G2, DMRT1, NTRK2, MTUS2, CACNA1B, NEXN, TSSK1B, H1-1, MOXD1, ABCB5, GARIN1A, C8G, NKX1-2, KLRD1, MAGEB6, IFI6, DLGAP3, BATF3, FAIM2, MACC1,
RUFY4, SIM1, B3GAT1, MAP3K15, BGN, SEMA6B, SERPIND1, PTCRA, SFRP1, POTEG, TCN2, GSTA2, SAMD9L, UCP2, UNC13C, DCDC2, FAM131C, FAM43B, CD247, PRELP, SNTG2, IL36R, EDAR, KCNJ3, UGT1A7,
TRIM71, ITGA9, GNAT1, B3GNT5, IGF2BP2, TMEM156, SULT1B1, LRIT3, CTNND2, VCAN, ZNF474, PCDHA2, TUBB2B, H3C3, PNPLA1, MEP1A, CRISP1, MCHR2, SP8, MYO1G, OR2A20P, TMEM176A, EGR3, PAEP, PTGDS,
CDH23, ASCL2, SYT9, F2, P2RX3, ST8SIA1, DRC2, ACVRL1, FLJ12825, HAL, DCLK1, SNORA11B, SLCO3A1, OR1F2P, HS3ST4, CLEC18C, GLTPD2, RNF222, CCL5, EPX, IL40, DSG4, FSD1, TSPAN16, CYP4F12,
PDE4C, ZNF114, DUSP15, TTLL9, XKR7, LBP, SOX18, KRTAP13-2, WBP2NL, SERHL, TAFA5, SHROOM4, P2RY4, CCDC160, CNIH2, STING1, CCNO, HOXC8, STEAP4, CHN2, C1QL1, TXK, GBP1, SLC22A4, KIAA0408,
POU2AF1, ACTA2, ANKK1, PLA2G4A, TNS4, VTCN1, HAPLN2, ANP32CP, DPY19L1P1, DDX25, TRHDE, IFIT1, LAT2, ZC3H12B, MMP10, FOXD3, HRK, SLC47A1, DLX3, IGSF21, CTSS, CATSPERE, CYP27A1, SPINK8, P2RY1,
CCDC39, HMX1, TMPRSS11F, PCDHB1, SPARC, RUNDC3B, DMRT2, SCGB1D2, GRAMD1B, PRH1, VTN, ACSBG2, CHST8, CEACAM22P, RIPOR3, PKDREJ, ZNF679, OAS1, TMEM61, HSD3B1, CBFA2T3, MAT1A, ACTA1, CYP26B1, EDNRA,
PDGFC, CDH18, DAB2, ALDH7A1, RGS22, BMP7, KCNE1, MIMT1, HPX, CXCR4, NPY1R, FAM66A, ADAMTSL3, SLC25A41, SCARA3, LHX9, PDX1, DPYD, PCDH15, CYGB, EMILIN3, CSF2RB, MYL9, H1-3, GRIK4,
TNFRSF18, S100A14, ADAMTS5, GLI1, CUX2, KCNJ13, CREB5, ATP1A2, OR52E8, PEG3, DACH1, SPEG, ID4, FMNL1, IFI44L, IFIT3, ARL6IP1, PCDH11X, CACNA1G, GRIK1, DIPK2B, PRAMEF12, IL22RA1, RHD, OXCT2,
SHISAL2A, PIN1P1, CLCA2, SNORA66, GPR61, CD53, TAFA3, ANKRD35, H2AC18, S100A1, LENEP, SLAMF7, NR1I3, MAEL, SERPINC1, SCARNA3, HMCN1, SERTAD4, PROKR1, FER1L5, CACNB4, HOXD8, CCL20, ECEL1P2, ALPG,
CAND2, ITIH4, PCOLCE2, KCNAB1, PROM1, ARL9, PLAC8, COL25A1, MAB21L2, MORF4, SEMA5A, PRDM6, MYOT, PCDHA12, LCP2, CBY3, LTC4S, H2BC1, AIF1, GLP1R, KHDC1L, GABRR2, BACH2, COL10A1, VNN1,
TXLNB, SLC22A2, FAM20C, CPVL, INMT, TMEM270, CYP3A7, WNT2, WDR86, CRYGN, SCARA5, PLAT, CA2, ATP6V0D2, TMEM74, IL33, DNAI1, MSMP, CCIN, ENG, LCN2, PHYHD1, PHYHIPL, PAPSS2, DKK3,
C11orf91, C1QTNF4, SLC43A3, KRTAP5-7, OMP, ME3, FAT3, TREH, NHERF4, IFFO1, TAS2R14, CPM, ANO4, C1QTNF9B, F10, MDGA2, NID2, PPP4R4, SERPINA3, CHRFAM7A, ONECUT1, STRA6, TMC3, AGBL1, TMEM204,
OTOA, RRN3P2, CMTM2, ZNF469, MYOCD, SMCR5, SLC6A4, CCL8, KRT15, HOXB8, TBX2, L3MBTL4, NOL4, LIPG, SPMAP2, GNA15, PPAN-P2RY11, PTGER1, CYP4F22, CYP4F3, CALR3, NCAN, NPHS1, WDR87, NCCRP1
